# griseofulvin-7363

Organism: Homo sapiens
Source: Harmonizome dataset CMAP Signatures of Differentially Expressed Genes for Small Molecules
Set type: small molecule perturbation
Association: gene-small molecule associations by differential expression of gene following small molecule perturbation
Measurement: gene expression by microarray

Increased expression (100):
AMACR, ANXA10, ARHGAP35, B4GALT1, BCL2, BICD1, BIN1, BTBD7, CACNB3, CADPS2, CASP2, CASP5, CCL21, COL10A1, CSDC2, CSF1, CYSLTR1, DDR1-DT, DNAAF1, DRC4, DRD2, ELL, EMID1, FAM120C, FAM182B,
FBLN1, FUZ, GABRA5, GATA2, GLI2, HAO2, HBB, HECW1, HOXA4, HOXB3, HRK, HSPA12A, IL12A, IL17RA, INPP5J, ITGB1, KCNAB1, KCNC1, KCNK12, KIF5C, KLK7, KRT17, LAX1, LILRB3, LMNA,
LRRK1, MAP2K7, ME3, MTRF1L, NFKBIB, NNMT, NPFFR1, NR5A2, NRP2, PACSIN3, PEX3, PEX6, PGM5, PHLDB1, PI4K2A, PICK1, PLCE1, PLK4, PLN, PMP2, PODNL1, POM121, POMT2, PROC, PTCRA,
PTGS2, RAB36, RIBC2, RNF39, RUNX3, RYR2, SDC2, SDS, SEC14L2, SFTPB, SH3BP2, SKIL, SLC25A37, SLCO3A1, SMC1A, SPX, SVEP1, TANC2, TAOK1, TAT, TGFB2, TNK1, TRIM3, TRIM31, ZNF768

Decreased expression (98):
- AAAS (aladin WD repeat nucleoporin)
- ACKR3 (atypical chemokine receptor 3)
- ACTMAP (actin maturation protease)
- ADAMTS3 (ADAM metallopeptidase with thrombospondin type 1 motif 3)
- ADPRM (ADP-ribose/CDP-alcohol diphosphatase, manganese dependent)
- AFAP1 (actin filament associated protein 1)
- ALDH2 (aldehyde dehydrogenase 2 family member)
- APH1B (aph-1B gamma-secretase subunit)
- BAG4 (BAG cochaperone 4)
- BAK1 (BCL2 antagonist/killer 1)
- BANK1 (B cell scaffold protein with ankyrin repeats 1)
- BBS10 (Bardet-Biedl syndrome 10)
- BIRC3 (baculoviral IAP repeat containing 3)
- BOLA1 (bolA family member 1)
- CABYR (calcium binding tyrosine phosphorylation regulated)
- CAMTA2 (calmodulin binding transcription activator 2)
- CASZ1 (castor zinc finger 1)
- CBX4 (chromobox 4)
- CCDC69 (coiled-coil domain containing 69)
- CDH7 (cadherin 7)
- CEMIP2 (cell migration inducing hyaluronidase 2)
- CNKSR1 (connector enhancer of kinase suppressor of Ras 1)
- CPA4 (carboxypeptidase A4)
- CTBS (chitobiase)
- CYP2R1 (cytochrome P450 family 2 subfamily R member 1)
- DCAF17 (DDB1 and CUL4 associated factor 17)
- DHX38 (DEAH-box helicase 38)
- DOLPP1 (dolichyldiphosphatase 1)
- EHHADH (enoyl-CoA hydratase and 3-hydroxyacyl CoA dehydrogenase)
- ELP6 (elongator acetyltransferase complex subunit 6)
- ETAA1 (ETAA1 activator of ATR kinase)
- FAM114A2 (family with sequence similarity 114 member A2)
- FAM193B (family with sequence similarity 193 member B)
- FAM86C1P (family with sequence similarity 86 member C1, pseudogene)
- FBXW4 (F-box and WD repeat domain containing 4)
- FHIP2B (FHF complex subunit HOOK interacting protein 2B)
- FHOD1 (formin homology 2 domain containing 1)
- GAB2 (GRB2 associated binding protein 2)
- GJC1 (gap junction protein gamma 1)
- GLI3 (GLI family zinc finger 3)
- GUF1 (GTP binding elongation factor GUF1)
- HMBS (hydroxymethylbilane synthase)
- IFT46 (intraflagellar transport 46)
- INF2 (inverted formin 2)
- KATNBL1 (katanin regulatory subunit B1 like 1)
- KIAA0513 (KIAA0513)
- KIAA1549L (KIAA1549 like)
- LINC00339 (long independently transcribed non-coding RNA 339)
- MANEA (mannosidase endo-alpha)
- MCRS1 (microspherule protein 1)
- MT1M (metallothionein 1M)
- MTMR11 (myotubularin related protein 11)
- MUL1 (mitochondrial E3 ubiquitin protein ligase 1)
- NDUFAF7 (NADH:ubiquinone oxidoreductase complex assembly factor 7)
- NMNAT2 (nicotinamide nucleotide adenylyltransferase 2)
- NOL12 (nucleolar protein 12)
- NUDT6 (nudix hydrolase 6)
- PARP16 (poly(ADP-ribose) polymerase family member 16)
- PEG3 (paternally expressed 3)
- PLA2G15 (phospholipase A2 group XV)
- PLEKHM2 (pleckstrin homology and RUN domain containing M2)
- PLSCR4 (phospholipid scramblase 4)
- PPP1R9A (protein phosphatase 1 regulatory subunit 9A)
- RAB17 (RAB17, member RAS oncogene family)
- REEP4 (receptor accessory protein 4)
- RIPK1 (receptor interacting serine/threonine kinase 1)
- RNF25 (ring finger protein 25)
- ROBO3 (roundabout guidance receptor 3)
- RPP25 (ribonuclease P/MRP subunit p25)
- RUNX1-IT1 (RUNX1 intronic transcript 1)
- SCARA3 (scavenger receptor class A member 3)
- SEC61A2 (SEC61 translocon subunit alpha 2)
- SETBP1 (SET binding protein 1)
- SETD6 (SET domain containing 6, protein lysine methyltransferase)
- SIGLEC15 (sialic acid binding Ig like lectin 15)
- SLC12A6 (solute carrier family 12 member 6)
- SLC25A23 (solute carrier family 25 member 23)
- SLC35A1 (solute carrier family 35 member A1)
- SLITRK5 (SLIT and NTRK like family member 5)
- SMAD7 (SMAD family member 7)
- SP140L (SP140 like nuclear body protein)
- SSNA1 (SS nuclear autoantigen 1)
- TBX19 (T-box transcription factor 19)
- TFB1M (transcription factor B1, mitochondrial)
- TMEM187 (transmembrane protein 187)
- TMEM254 (transmembrane protein 254)
- TNFRSF14 (TNF receptor superfamily member 14)
- TPCN1 (two pore segment channel 1)
- TRABD (TraB domain containing)
- TRAF5 (TNF receptor associated factor 5)
- USP6 (ubiquitin specific peptidase 6)
- ZBTB48 (zinc finger and BTB domain containing 48)
- ZNF204P (zinc finger protein 204, pseudogene)
- ZNF264 (zinc finger protein 264)
- ZNF671 (zinc finger protein 671)
- ZNF675 (zinc finger protein 675)
- ZNF8 (zinc finger protein 8)
- ZNF83 (zinc finger protein 83)
